Gene set: CA-32-XV05_1uM
Species: Homo sapiens
Database: Harmonizome dataset NIBR DRUG-seq U2OS MoA Box Gene Expression Profiles
Description: Dose=1uM, Alrestatin, Aldose Reductase Inhibitors targeting AKR1B1 (Novartis, 2120)
Link: https://pubchem.ncbi.nlm.nih.gov/compound/2120
Set type: drug perturbation
Association: gene-drug perturbation associations by differential expression of gene following drug perturbation
Measurement: gene expression by RNA-seq

Increased expression (5):
- RPL37 (ribosomal protein L37)
- ANAPC11 (anaphase promoting complex subunit 11)
- FKBP1A (FKBP prolyl isomerase 1A)
- TIMM8B (translocase of inner mitochondrial membrane 8 homolog B)
- ATP5F1E (ATP synthase F1 subunit epsilon)

Decreased expression (5):
SLC4A2, FN1, GNL1, ATG2A, PYGB
